PLXDC1
Homo sapiens, Enrichr library LINCS L1000 CRISPR KO Consensus Sigs

Set type: genes differentially expressed after knockdown, knockout, mutation or overexpression of the named gene
Resource: https://maayanlab.cloud/sigcom-lincs/#/Download

Up-regulated or higher (245):
COL15A1, CLEC11A, PDGFRL, RTN2, MYOT, SCGB1D2, DTX4, COX7A1, SOBP, CD93, ETS2, RGS5, CLU, FLT1, TNNC1, LIMCH1, TFF1, EEF1A2, CD40, ADGRF5, FILIP1L, CDH5, NCALD, CAP2, TFF3,
LOXL2, RFTN1, ATP2A2, RPS4Y1, ASRGL1, PLN, UCP2, ITGB2, PPP1R13B, DZIP1, TNNC2, DUSP4, HOPX, PLAT, SMPX, TTN, NXN, ARHGAP29, MMP2, PSAP, CTSH, SAMD4A, CHST1, TMPRSS3, ANKRD11,
RNASE1, SCRIB, OLFML2A, PEG3, EFHD1, ITM2A, MTUS1, ADIRF, FYCO1, LMO2, MB, AMIGO2, PDLIM3, MUC16, OGN, ABCG1, SLC7A11, COL6A1, GAS1, NID1, MSLN, MPZL2, CBX6, MYOZ2, CPM,
CYP4B1, SLC7A5, TGFB1, CCL4, EGR3, TBX3, CLEC2B, CA2, ADCY9, ATP6V1B1, DST, TNFRSF10B, INAVA, RGCC, KDR, BRD4, FZD10, NPIPB3, PTPRE, KLHL41, ALOX5AP, MYBPC2, ANGPT2, UGT2B17, SPRED2,
GLG1, TNNI2, PTGER4, KLF5, NPIPA1, EHD4, CKM, RPS6KA2, OLFML2B, EGR1, KRT81, SYT1, SH3BP4, SLC38A1, THY1, FCGBP, GAB2, ACKR3, CX3CR1, PDLIM5, MXRA5, SOX17, PDGFD, SCGB2A2, NR4A2,
PLAAT3, MYH2, GREB1, KRT23, ITPKB, PLA2G4C, WT1, TNS3, MECOM, SCUBE2, KCNE4, FMOD, KIAA0930, CD200, THBS4, AGR2, ASPN, COL6A2, CHGB, LDB3, KLF6, APOD, MBP, COL14A1, BID,
OLFM1, MEIS1, FBXO21, NFKBIE, LAPTM5, INSR, PTGER2, ACADVL, IER5, SMAD3, NDRG2, SCNN1A, PBX1, TPM3, PABPC4, G0S2, HSPB8, DAAM2, CPE, PDZD2, GPRC5B, TACC1, EMX2, MUC5B, CYP26B1,
EREG, CCN2, CILP, TNNI1, MCAM, PROM1, CCN1, DHRS2, RASSF2, LAT2, PYGM, DACH1, RIN2, SCGB2A1, ATP1A1, SST, GPR183, VEGFA, PLVAP, PODXL, MYH9, RYR1, ACTA1, SEMA6A, LAMP5,
MYBPC1, NEFH, CRIP1, SPARCL1, GOLGA8A, DOCK9, MYH1, C3, PPP1R16B, ADGRG2, SNAP25, CLIC5, CDH11, MMP10, ACO2, ZFPM2, SELE, CSRP3, PDE4B, ACTN2, KLK5, MX1, SLN, NFKB1, OXA1L,
ISLR, CTSA, TCIM, MYL2, MYL1, MYRF, MEF2C, ASS1, TMEM184B, LGALS1, TNFAIP2, VWF, VASH1, MATN2, HBEGF, SLC23A2, TNNT1, CENPE, ENO3, LY6E

Down-regulated or lower (247):
ASB13 AHSG SERPINA1 DENND1B ELL2 SMAGP TCL1A GABRP SRBD1 RPS5 CYP1B1 LYZ CD38 SSBP3 SOCS1 LBP SCN3A PTTG1 SPRR1A DSP PDGFC APOH ITIH3 SLC15A2 UBB
TM4SF1 LEPR MSH2 HEBP1 MAT2B TCL1B AKR1B10 RXYLT1 ALOX5 BACH1 PRKCA CETN2 NBAS IL27RA OSBPL10 MME CENPU BIN2 MPO ATP13A3 TDO2 DHCR24 DPYD CASP10 MSRB1
FABP7 GRK6 RMI1 PGD RRAS STAC RB1 SAXO6 AKR1C3 ELF3 AP3B1 RBP4 NHERF1 PLS1 APOB FGG DEF8 NUDT1 NDFIP1 VAV3 MOXD1 HBD SPRR1B DECR2 CIAO3
PGGHG LRRC61 BCAS3 SERPINA3 SDHAF3 RUBCNL KRT5 CIB1 PSMB3 HOXA10 EFEMP1 METAP1 SPRR2B ZBTB18 POSTN C4BPA ITGBL1 NOTCH2 MAGEA3 MZB1 RAB32 TNFRSF11B DYRK3 MPP1 SIRT3
IL2RG KRT15 F12 SFTPB ARHGAP12 HMGB2 GSAP TWF1 ALG6 TLK2 SLC27A5 PSMD10 RGS2 FGA DUT TPD52L1 IKBKE PKP1 DIPK1A HMGN4 PERP TM4SF4 HDDC2 NEK2 MYB
MAGEA6 ADI1 APOA2 SCGB1A1 S100A8 STK26 GLS SINHCAF F5 ANXA1 SLC1A1 ASXL2 MAD2L1 TLK1 DNASE1L3 ACAT2 ABI1 HACD1 SCD KRT6A S100A7 MTMR1 CD52 PCOLCE2 NME4
MCOLN1 CEMIP NPR3 ZNF589 PRR7 TMEM123 EAPP DCXR SMS IL17RB IRF4 LEF1 NT5DC2 AMACR DNAJC6 WNT5B MBIP TMC5 TFDP2 SERPINB1 BIRC5 SP3 RAP1B CRYL1 CXCL12
BBOF1 ITIH2 ANGPT1 FMO5 SERP1 ARL4A FST HPX CYP2E1 PTPRCAP GNAS SLC25A14 APOC1 TUBB2A S100A9 DCK SPTSSA KRT6B CKS2 NUDT11 TXNDC9 STAM LTF PAQR3 APOA1
AKR1C1 AKR1C2 CRNN SPRR3 HSD17B11 NQO1 MAGEA12 RBM3 CAMP CCNE2 CD59 CHPT1 SLC47A1 SPOCK1 SFTPA2 MAN1A1 PLEKHF2 POLE2 LYL1 LTBP1 SMYD2 ADD3 TFPI CHST2 CASP8
AK4 FOXC1 ACTL6A ZNF107 TPK1 PAK2 FGB SERPINE2 MSMO1 ATP7B HAS2 SLC17A9 MALL RAD23B COMMD3 LIMS2 CPA3 C4BPB FMO2 JCHAIN PLBD1 BPGM
